# Mebendazole_HepG2/C3A

Organism: Homo sapiens
Source: Harmonizome dataset Tahoe Therapeutics Tahoe 100M Perturbation Atlas
Set type: drug perturbation
Association: gene-drug perturbation associations by differential expression of gene following drug perturbation
Measurement: gene expression by RNA-seq

Mebendazole perturbation in HepG2/C3A cell line (Tahoe Therapeutics)

Increased expression (100):
- MT2A (metallothionein 2A)
- SERPINA3 (serpin family A member 3)
- FBF1 (Fas binding factor 1)
- TPT1 (tumor protein, translationally-controlled 1)
- RPL37A (ribosomal protein L37a)
- APOA1 (apolipoprotein A1)
- IGFBP1 (insulin like growth factor binding protein 1)
- RPL11 (ribosomal protein L11)
- RPS19 (ribosomal protein S19)
- PTMA (prothymosin alpha)
- APOA2 (apolipoprotein A2)
- FTH1 (ferritin heavy chain 1)
- AFDN (afadin, adherens junction formation factor)
- RPL23 (ribosomal protein L23)
- RPS12 (ribosomal protein S12)
- RPS6 (ribosomal protein S6)
- SDC4 (syndecan 4)
- RPL7A (ribosomal protein L7a)
- CALR (calreticulin)
- RPLP1 (ribosomal protein lateral stalk subunit P1)
- RPS27A (ribosomal protein S27a)
- RPL35A (ribosomal protein L35a)
- RPS3 (ribosomal protein S3)
- RPL4 (ribosomal protein L4)
- RPL12 (ribosomal protein L12)
- RPS8 (ribosomal protein S8)
- EIF3A (eukaryotic translation initiation factor 3 subunit A)
- PEG3 (paternally expressed 3)
- RPL26 (ribosomal protein L26)
- DDIT4 (DNA damage inducible transcript 4)
- EEF2 (eukaryotic translation elongation factor 2)
- TMSB10 (thymosin beta 10)
- SMAD3 (SMAD family member 3)
- RPL9 (ribosomal protein L9)
- RPL31 (ribosomal protein L31)
- DHRS2 (dehydrogenase/reductase 2)
- RPS17 (ribosomal protein S17)
- B2M (beta-2-microglobulin)
- RPS29 (ribosomal protein S29)
- HNRNPH1 (heterogeneous nuclear ribonucleoprotein H1)
- VEGFA (vascular endothelial growth factor A)
- APOE (apolipoprotein E)
- RPL19 (ribosomal protein L19)
- RPS24 (ribosomal protein S24)
- NKD1 (NKD inhibitor of Wnt signaling pathway 1)
- RPL38 (ribosomal protein L38)
- CAMTA1 (calmodulin binding transcription activator 1)
- RPL13A (ribosomal protein L13a)
- RPL5 (ribosomal protein L5)
- HNRNPA2B1 (heterogeneous nuclear ribonucleoprotein A2/B1)
- BCL2L1 (BCL2 like 1)
- DNAJC5 (DnaJ heat shock protein family (Hsp40) member C5)
- HSP90B1 (heat shock protein 90 beta family member 1)
- WSB1 (WD repeat and SOCS box containing 1)
- MYH9 (myosin heavy chain 9)
- GPC3 (glypican 3)
- RPL36 (ribosomal protein L36)
- PLEC (plectin)
- SRRM2 (serine/arginine repetitive matrix 2)
- RBM25 (RNA binding motif protein 25)
- RPS11 (ribosomal protein S11)
- AMBP (alpha-1-microglobulin/bikunin precursor)
- CLTB (clathrin light chain B)
- BHLHE40 (basic helix-loop-helix family member e40)
- PTTG1IP (PTTG1 interacting protein)
- RNF213 (ring finger protein 213)
- TMED9 (transmembrane p24 trafficking protein 9)
- MYL6 (myosin light chain 6)
- ANGPTL8 (angiopoietin like 8)
- SLC16A3 (solute carrier family 16 member 3)
- RPL8 (ribosomal protein L8)
- MAP4K4 (mitogen-activated protein kinase kinase kinase kinase 4)
- PRRC2C (proline rich coiled-coil 2C)
- FTL (ferritin light chain)
- EIF4B (eukaryotic translation initiation factor 4B)
- ISG15 (ISG15 ubiquitin like modifier)
- TRIO (trio Rho guanine nucleotide exchange factor)
- PTPRN2 (protein tyrosine phosphatase receptor type N2)
- LCN2 (lipocalin 2)
- RPS13 (ribosomal protein S13)
- RPS20 (ribosomal protein S20)
- RPL27 (ribosomal protein L27)
- PABPN1 (poly(A) binding protein nuclear 1)
- SUPT5H (SPT5 homolog, DSIF elongation factor subunit)
- EFNA1 (ephrin A1)
- PGK1 (phosphoglycerate kinase 1)
- AHSG (alpha 2-HS glycoprotein)
- ARID3A (AT-rich interaction domain 3A)
- TNFSF14 (TNF superfamily member 14)
- NFE2L1 (NFE2 like bZIP transcription factor 1)
- GPX4 (glutathione peroxidase 4)
- PLEKHA4 (pleckstrin homology domain containing A4)
- EEF1G (eukaryotic translation elongation factor 1 gamma)
- COL7A1 (collagen type VII alpha 1 chain)
- GABBR1 (gamma-aminobutyric acid type B receptor subunit 1)
- TOMM20 (translocase of outer mitochondrial membrane 20)
- HOOK2 (hook microtubule tethering protein 2)
- RPL28 (ribosomal protein L28)
- RPS23 (ribosomal protein S23)
- RPL36A (ribosomal protein L36a)

Decreased expression (100):
SERPINA1, IGF2, APOB, AKAP12, ERRFI1, DST, GPC6, ITGA2, JMJD1C, FNDC3B, SLC38A2, ZBTB20, PLCB1, ELL2, DTNA, PLOD2, ITGAV, SESTD1, NPAS2, SERPINE1, VCL, MAML2, CCL20, MAGI2, EPAS1,
PHLDA1, AHR, ERO1A, SAMD4A, PHF3, ROCK2, MAP1B, ATXN1, EHBP1, A2M, TMEM123, PLIN2, DSPP, PEG10, KMT2C, EXT1, SVIL, USP34, EML4, SEC31A, RPS6KA3, VMP1, CSGALNACT2, TAS2R14, NAP1L1,
AFF4, LMCD1, UACA, CLIC4, ARL5B, ZNF644, DCBLD2, MBNL3, UBXN4, LYZ, HS2ST1, PTCHD4, NEDD4L, MBNL1, PTP4A1, AGO2, NFAT5, SOX5, LCOR, RERE, GLS2, STK17A, HIVEP2, MAP1LC3B, PDLIM5,
APLP2, EPS8, AK1, STK39, ITGB1, ACSL3, KIF1B, UTRN, GSE1, ITPR2, ADAM9, GBE1, PRAG1, ADGRG6, OSBPL10, LRRFIP1, ITIH2, MAPK8, EGR1, TTC3, STAT1, STAU2, NABP1, TRIP12, NDRG1
